Gene list: BRD-A41941932_-666_MCF7_6.0_h_10.0_um
Species: Homo sapiens
Database: Harmonizome dataset LINCS L1000 CMAP Signatures of Differentially Expressed Genes for Small Molecules
Set type: small molecule perturbation
Association: gene-small molecule associations by differential expression of gene following small molecule perturbation
Measurement: gene expression by L1000 assay

Increased expression (21):
EPHA3, ADH1B, TRPS1, ADAM9, CD40, TRIL, 1060P11.3, DPYD, SLAMF7, CYTIP, APOB, SAMSN1, PEG10, DLK1, GIMAP6, ARMCX2, REG3A, DKK1, CD24, LPAR6, MDFIC

Decreased expression (6):
RPS4Y1 AQP3 ATP1B1 CXCL8 SEL1L3 NR4A2
